Organism: Homo sapiens
Source: Enrichr library LINCS L1000 Chem Pert
Set type: genes differentially expressed after treatment with a drug or compound
Resource: https://clue.io/

Up-regulated or higher (62):
ALDH2, AOC1, ATP10B, ATP9A, BEX1, CA1, CAPG, CCND2, CD24, CDC50B, CEACAM5, CEACAM6, CLCA1, CLPX, CYBA, DDX3Y, EPB41L3, ERBB2, ERBB3, FOXO4, GABARAPL1, GALNT12, H1-0, HLA-DPA1, HSPB8,
IFIT1, ITFG1, ITM2C, KDM5D, LAMA3, LCN2, MAOA, MAOB, MMP7, MPDZ, MPO, MS4A3, MVP, MX2, NAV2, OLFM4, PLAC8, PNMA2, PRG2, QPCT, RAB11FIP1, RGS1, RGS5, RPS4Y1, S100A12,
SLC2A10, SRC, SRGN, SST, SYNE2, TCF3, TNS1, TSPAN6, TSPO, TST, VIM, ZSCAN18

Down-regulated or lower (40):
ACD, AFP, ASPN, CCL18, COBLL1, COL11A1, CSRP2, CTNNAL1, CXCL8, EGR2, EGR3, FABP5, FN1, FOSL1, GCH1, GPC3, H2AC6, HOXC6, HSPA6, IGFBP5, KYNU, LEF1, MAGEA3, MAGEA6, NQO1,
ODC1, OLFML2B, PAICS, PDLIM1, PEG10, PHLDA2, PPAT, RAD9A, RRM2, SELENOP, SLC20A1, TFRC, TIMM9, TUBB2A, XIST

Gene set: LJP009 HT29 24H-dasatinib-1.11
